# AZD-1208

Organism: Homo sapiens
Source: Enrichr library LINCS L1000 Chem Pert Consensus Sigs
Set type: genes differentially expressed after treatment with a drug or compound
Resource: https://maayanlab.cloud/sigcom-lincs/#/Download

Up-regulated or higher (244):
ABHD17A, ACD, ACSL1, AGA, AKR7A2, AKT3, ALCAM, ALDH5A1, ALOX5, AMOTL2, ANXA4, AP1S2, APLP2, APMAP, APOLD1, ARHGAP29, ARNT2, ATP5MC2, ATP8A1, ATP9A, BCAS3, BCL7A, BEX1, BIRC3, BTBD2,
C2CD5, C4BPA, CADM1, CALCOCO1, CALML3, CAMK2N1, CAPG, CARHSP1, CAV1, CCNB2, CCNE2, CCNG2, CD1C, CD55, CD9, CDC42EP3, CDH1, CEACAM6, CELSR2, CENPU, CHMP6, CITED2, COL14A1, COL1A2, CPA3,
CREBL2, CRYBG1, CST1, CST6, CSTA, CTBP2, CUL4B, CXCL2, CYB5A, CYP4B1, DCT, DDAH1, DEFB1, DEPTOR, DIP2C, DIPK1A, DPYD, DPYSL2, DPYSL3, DUSP1, E2F2, EFEMP1, EFHC1, EGR1, ELF3,
EMP2, EPS8, ERBB2, EXPH5, FBLN1, FGG, FLG, FOSB, FOXG1, FRAT1, FXYD2, FXYD3, FZD6, GALC, GALNT12, GCHFR, GDF15, GNAQ, GPNMB, GPRC5A, GPX4, GREM1, GRN, GSE1, HDAC9,
HEBP1, HLA-DMB, HMGA2, IFT57, IL7R, IPO13, IRS2, ISG15, ITGA3, ITGBL1, JAG1, JCHAIN, JPT2, KCNS3, KLHDC2, KRT18, LDOC1, LY75, LY96, MAP4K4, MARCKSL1, MCCC2, MET, MKNK2, MLPH,
MOXD1, MTMR1, MYBL1, MYO1B, NAV2, NBEA, NEBL, NEDD9, NETO2, NKX2-1, NMU, NREP, NUSAP1, NVL, OGA, ORAI3, P4HTM, PAN2, PBX3, PCMTD2, PDZK1IP1, PEG10, PKIA, PKP4, PLBD1,
PLEKHM1, PLS3, PLXNB2, PMM2, PNKP, PPP1R3C, PRSS8, PSAP, PSIP1, PTPRK, PXMP2, PYCARD, QSOX1, RAB25, RAB31, RAB38, RAC2, RALGDS, RFNG, RIPK4, RMND5A, RMND5B, RNF128, RNF167, RNPEP,
RPS4Y1, RPS6KA2, RRAS2, RTL8C, RTN1, S100A7, SCAND1, SDC1, SDC4, SFTPA2, SFTPB, SFTPD, SHOX2, SHROOM2, SLC1A1, SLC3A1, SMAGP, SMS, SMYD2, SNX7, SOX11, SPARC, SPINT1, SPOCK1, SPRY2,
SPTSSA, STAT1, STC1, STK39, STUB1, SVIL, SYNE2, SYT1, TACSTD2, TAX1BP3, TBC1D8, TCTN1, TFDP2, TFPI2, THBS2, TJP2, TM7SF2, TMC5, TMSB15A, TMT1A, TMX4, TOP2A, TP53, TPSAB1, TPSB2,
TRIM2, TRIOBP, TRMT5, TUBA1A, TUFT1, TUG1, UBE2C, UCHL1, UGP2, WDR45, WDTC1, WEE1, WFDC2, YBX3, YPEL1, ZBTB18, ZC2HC1A, ZDHHC13, ZNF84

Down-regulated or lower (244):
ENPP1, NAA15, SCG5, HSPD1, ME1, FADD, CLCA1, CREB3L2, ITGA6, LMO4, PITX1, TRIM36, CALR, WFDC1, TACC1, TMOD1, HMGCS1, KRT17, BOP1, NSMF, PSMA4, SORD, SERPINE2, NPR3, EIF4G1,
ANPEP, GOLGA8A, GLRX2, SRC, QPRT, TRAPPC3, PCK1, MSX1, GRB2, PGAM1, SPARCL1, SLC35F2, ANKRD12, ITM2A, ATP5MC1, JMJD6, PLTP, GBP1, SLC2A5, SDF2L1, ALG8, HMOX1, KLK6, SPON1, MUC2,
NAT1, MT1M, RHOBTB3, ACKR3, CYP27B1, FKBP14, CD14, CTSZ, ANKRD11, HSP90AA1, FGFR3, DLD, SLC39A14, RUNX3, ABCC2, ZBED2, S100P, AGAP1, MMP9, TF, SPP1, EMP3, RASIP1, DHRS11, AQP1,
IRF4, FKBP11, PDZD2, IL18, NRCAM, SPHK1, GAPDH, RGL1, IKZF1, SSR3, TRH, MSLN, CD69, MAGED2, HNRNPL, CDC42SE1, GPM6B, CAP2, NDUFA6, TNFAIP6, TNNT1, CEACAM1, CYP26B1, MPPED2, DNM1L,
SAMSN1, CCND2, UGDH, SRP72, AKR1B10, CA12, CYP3A5, KRT81, NFAT5, SMTN, LRRC59, DNAJA1, DDX21, TIMM22, ATP1B3, SLC7A11, AKR1C3, MRPL16, EIF2S3, DDX39A, COG5, RBP1, MECOM, GPR88, SELENOP,
DOK5, CHODL, RSRC1, CYCS, DHCR7, PRR5L, GCLM, TCAF1, ENPEP, COQ10B, ALDH1A2, MLLT11, CASP10, PLK1, DNAJC2, ID4, CCL8, CHST11, CYC1, GAB2, DLK1, SCRG1, MAP7, RPP40, IFRD2,
XAF1, PPP1R16B, THBS1, GRAMD2B, CXCL8, FOXF1, FTL, CCDC86, PEG3, PRSS21, COL4A6, DNAJA3, TBX3, RAP1B, ABCG2, TDP2, SLC27A2, TGFBR3, EN1, PPP2R2B, WT1, TMEM47, KLK10, LSM1, MANF,
RHOF, BAG2, CGA, MYRF, PPIF, CLIC5, RBM34, SLC44A4, CD34, LPL, KRT14, ABCB1, ADGRE1, SMAD7, SUB1, SERPINB5, TMEM100, AGT, ITGB1BP1, GABRE, SDC2, KRT5, RAB29, TIMM17A, CHL1,
NR1H3, CGRRF1, IMPA1, ITM2C, CXCL6, TIMP4, IL15, OXSM, HEPH, UPK1B, CSNK1A1, HIGD1A, MATN2, SLCO1C1, TTYH1, SST, GBP2, CXCL5, TLR4, MRPS7, S100A2, NME1, TMEM126B, PNO1, SLC75A1,
SNAI2, TCF21, POLE2, MMP10, SLPI, CD163, FABP5, IL1RN, CCR1, GATA6, HSPA4L, PLA2G2A, ESF1, TPM4, SERPINH1, ARHGEF3, LYPD1, TPST1, FABP1
